Organism: Rattus norvegicus
Source: Enrichr library DrugMatrix
Set type: genes differentially expressed in rat or human cells and tissues after a compound
Resource: https://ntp.niehs.nih.gov/drugmatrix/

Up-regulated or higher (324):
Rnaset2, Pacc1, Upb1, Rpl32, Mgmt, Psma2, Proc, Lcat, Cpb2, Cp, Tmem50a, C1h11orf58, Anapc11, Hnrnpk, Sdhb, Hadh, Fgb, Dnajc3, Lamp1, Cdip1, Atp6v1c1, Rdh7, Tbca, Ung, Mgat4b,
Apoa5, Emc3, Msrb1, Uox, Mrps14, Polr2c, Anapc2, Cdv3l1, Sds, LOC100910973, F5, Irf7, Tpsb2, Srp72, Nit2, Aspg, Ostf1, Smim14, Wbp1l, Fh, Arl1, Prdx2, Stat2, Ube2b, Bet1,
Mfsd2a, Sparc, Etfb, Prkd3, Pemt, Hprt1, Mtss1, Sdc2, Ccs, RT1-Da, Glul, Kdelr1, Acadl, Rraga, Yipf1, Msmo1, Acy1, Rps8, Mrps9, Ammecr1l, Bcas2, Map2k5, Pts, Eci3, Bsg,
Arf5, Ptpn21, Gne, C4bpa, Ankrd46, Nsun2, Bri3, Ppp1ca, LOC679725, Tmem150a, Atp5mc1, Ak2, Cox18, Stbd1, Mrpl18, Fabp1, Stap2, Mtarc2, Farsb, Tnfaip1, Creg1, Fmo5, Atp5f1c, Adi1, Hspa13,
Tm4sf4, Sdf4, Uso1, Psme1, Acyp1, Hexa, Adhfe1, Zeb1, Cldn3, Rps17, Yrdc, Rps3a, Gc, Gemin6, Prdx4, Ciao2a, Sqor, Snrnp25, Tprg1l, Slc37a4, Oas1k, Pck1, Cnn3, Ces1e, C8b,
Rarres2, Fabp7, Herpud1, Rnase4, Ndufb8, Tmem176a, Agxt2, Yipf5, Ybx1, Cideb, C5h1orf50, Ubl4a, Rbbp7, Rps11, Eif2s1, Rbp1, Naxe, Spp2, Serping1, Usp18, Churc1, Alb, Mrpl43, Nit1, Med4,
Rpl6, Gsr, Cpt1a, Gsta3, Aox1, Gda, Commd5, Ptcd3, Prodh2, Cstb, Apoa2, Hoga1, Dhrs1, Rpl21, Srm, As3mt, Ftcd, Idi1, Akr1a1, Cdh1, Echs1, Eif4a1, Acaa1b, Mrps35, Mcee,
Eif3g, Ca3, Dcxr, Gys2, Btf3, Esd, Npm1, Azgp1, Pnp, Nsa2, Erlin1, Mrpl45, Lipc, Hspa8, Uqcrh, Klf15, Psmb10, Apoe, Cd302, Mtch2, Cyp2c6, Hsd17b2, Egln1, Ddx1, Urah,
Gch1, C18h18orf32, Luc7l2, Mat1a, Gstt3, Ang, Cavin3, Ndufb7, Gdf15, Iah1, Fahd1, Klkb1, Ube2v2, C4bpb, Slc2a2, Pc, Rcl1, Isca2, Cisd3, CES5, Vkorc1, Ppa1, Gnpnat1, Psma5, Plac8,
Eef1b2, Tat, Id3, Plaat3, Comt, Degs1, Amfr, Serpina3n, Sar1b, Eef2, Sec11a, Grhpr, Adh1c, Srd5a1, Ugdh, Ugp2, Spcs3, Adh4, Abhd14b, Kmo, Ptgr1, Serpina3m, Rps6, Unc5a, Usp5,
Enpp2, Alas1, Ak3, Gadd45a, Acox2, Cyp2e1, Aldh3a2, Pon1, Src, Baz1b, Bckdhb, Hspa5, Tst, Usp2, Atp6v1h, Gnmt, Usp38, Haao, Myd88, Copa, Pxmp2, Acly, Nherf1, Ppif, Acaa2,
Hmgb1, Grpel1, Pfkfb1, Hacl1, Copb2, Sdf2l1, Klf9, Csde1, Hsbp1, Arg1, Apoa1, Fkbp11, Qki, Khk, Fbp1, Mat2b, Adra2b, Jade1, Prph, Psmc4, Slc25a30, Psmb3, Cyp2a2, Cdc42, Eif3h,
Polr2i, Rpl29, Serp1, Slc38a4, Dnaja2, Psma4, Cyp7a1, Serpind1, Manf, Fads2, Desi2, Lsm8, Samm50, Amacr, Slc38a3, Nrep, Psme2, Nr0b2, Cfi, Slc22a18, Cd1d1, Sult2a1, Cops9, C9

Down-regulated or lower (276):
Rps15, Insig2, Rpl23, Dus1l, Atp1b1, Septin9, Chka, RGD1561181, Rnf10, Sod1, Cela1, Hsd17b6, Ephx2, Cib2, Papss2, Furin, C2, Ndufb5, Atp5mc3, Ctdsp1, Hrg, Slco2b1, Serpina3c, Tmub1, Rbm8a,
Aif1, Gsta2, Chkb, Dram2, Rpsa, Dab2ip, Depp1, Ppp1r3c, Osgin1, Gck, Mrps33, Phb2, Dnaaf9, Atp5mc2, Glod5, Fasn, Mbl1, Pnrc1, Prdx1, C13h1orf115, Tpt1, Kmt2b, Hmga2, Ddc, Kdelr2,
Dnase1l3, Fbxw5, Cox5a, Mal2, Mag, Nudt4, Cisd1, Akr1c14, Pgk1, Cyp3a18, Tent2, Rnf8, Plbd2, Cd63, Echdc1, Adora3, Uqcrc2, Adtrp, Vps51, Pkdcc, Cyp3a23-3a1, Cnot10, Tmbim6, Pah, Dapk1,
Rdh16, Tsc22d1, Pitpnb, Avpr1a, Stard7, Smad5, RGD1565157, Dhtkd1, Selenbp1, Osbpl9, Hp, Micos10, Abcb11, Inhbe, Psmd2, Ece1, Ndufa3, Ethe1, Dusp11, Rps20, Tacr1, Ankrd13c, Chst10, Mpc1, G6pc1,
Dpp4, Retsat, Cycs, Cept1, Tmem205, Rab29, Pklr, Rps19, Asgr1, Adipor2, Enpp3, Perp, Lage3, Map4k3, Cyp2c22, Rcbtb2, Lamtor2, Clu, Slc10a1, Nr1h4, Litaf, Plcg1, LOC302085, Pabir1, Pttg1ip,
Rmnd5a, Akr1d1, Tmem256, Nptxr, Pecr, Xylb, Faap24, Cdc50a, Gldc, Zfp36l1, Abcc6, Selenoi, Selenop, Timm23, Slc38a2, SULT1C1, Pdia3, Auh, Pigr, Popdc2, Hsd3b7, Echdc2, Pgrmc2, Xpo7, UGT1A6,
Dgat2, Apoc1, Selenof, LOC120101643, Ei24, Ldha, Cyp1a2, Cth, Mrps23, Baat, Dpys, Kynu, Notch2, Clpx, Tubb4b, Slc16a1, Psmb7, Mdh2, Emc10, Mst1, Sub1, Acsl1, Itpa, Tmed7, Rpl39,
Cd14, Pccb, Sult1e1, Cyp2f4, Diaph1, Itih3, Hao2, Rpl12, Mgst1, G0s2, Carhsp1, Arhgef19, Crot, Sert1, Zfhx4, Banf1, Ebp, Stt3b, Thada, Atp6ap2, Acsl4, Ccl6, Slc6a13, Marchf6, Zfp260,
Ldhal1, Gjb1, Lrp1, Pmvk, Pfdn1, Tmem97, Pgam1, Cnppd1, Kat2b, Capn15, Smpd1, Acadm, Ahcy, Znrf1, Rack1, Nlgn2, Fads1, Vegfa, Slc39a4, Plg, Arap1, Macrod1, Tmed9, Plpp3, Ghdc,
Kctd6, Ceacam1, Stac3, Ppm1f, Hal, Rpl10, Csad, Txn1, Slc19a2, Gamt, Psma6, Mgat3, Cyp2c11, Ugt2b15, HSD3B, Ibsp, Med1, Mif, Shfl, Rida, Pcmtd2, Pdia5, Agpat2, Rbis, Canx,
Rnf128, Uqcc2, Ap2m1, Nme2, Cxxc5, Akr7a3, Itih4, Nfe2l2, Acox1, Cpeb4, Sigmar1, Maob, Tbce, Lypla2, RGD1564906, Apcs, Nipsnap1, Slc39a8, Pcca, Cxcl12, Tfrc, St3gal6, Bmal1, Pmpca, Rab38,
Gckr

Gene set: Azithromycin-225 mg/kg in Water-Rat-Liver-3d
